Increased/decreased drug resistance in MOLM-13, Venetoclax 400.0 nM
Homo sapiens, BioGRID ORCS

The authors developed a venetoclax resistance cell line (MOLM13-R1) and then transduced with TKOv1 to look for genes whose loss resulted in re-sensitization (genes with a negative score FDR<0.25) or increased resistance (genes with a positive score FDR<0.25)

Cells: MOLM-13 (Acute Myeloid Leukemia Cell Line)
Setup: Drug Exposure, 16 Days, Venetoclax 400.0 nM
Phenotype: response to chemicals
Library: TKO (Toronto Knockout) v1 (CRISPRn, knockout, Cas9)
Format: Pool, positive and negative selection
Genes scored: 17237
Analysis: MaGeCK
Hit criterion: Score.2 (FDR) < 0.25 OR Score.4 (FDR) < 0.25
Study: Sharon D (2019), PMID 31666400

Hits (14):
- MIGA2 (mitoguardin 2): MAGeCK neg score 3.7e-09
- CHP1 (calcineurin like EF-hand protein 1): MAGeCK neg score 7.49e-09
- PFKP (phosphofructokinase, platelet): MAGeCK neg score 2.38e-07
- AMBRA1 (autophagy and beclin 1 regulator 1): MAGeCK neg score 1.3e-06
- MCAT (malonyl-CoA-acyl carrier protein transacylase): MAGeCK neg score 6.98e-06
- BACE2 (beta-secretase 2): MAGeCK neg score 1.23e-05
- IFIH1 (interferon induced with helicase C domain 1): MAGeCK neg score 1.96e-05
- GTPBP10 (GTP binding protein 10): MAGeCK neg score 2.35e-05
- MOV10 (Mov10 RNA helicase): MAGeCK neg score 2.65e-05
- chr10Rand: MAGeCK neg score 2.66e-05
- FAM13C (family with sequence similarity 13 member C): MAGeCK neg score 3.05e-05
- OR4E2 (olfactory receptor family 4 subfamily E member 2): MAGeCK neg score 3.29e-05
- MRPL2 (mitochondrial ribosomal protein L2): MAGeCK neg score 3.74e-05
- BAX (BCL2 associated X, apoptosis regulator): MAGeCK neg score 1
